CRCGN015_MCF10A.WT.HP_24H:E06
Homo sapiens, Harmonizome dataset Carcinogenome Chemical Perturbation Carcinogenicity Signatures

tricresyl phosphate 11.22 um perturbation at 24 h in MCF10A.WT.HP (Carcinogenome)

Set type: small molecule perturbation
Association: gene-small molecule perturbation associations by differential expression of gene following small molecule perturbation
Measurement: gene expression by L1000 assay

Increased expression (14):
- ZW10 (zw10 kinetochore protein)
- AAMDC (adipogenesis associated Mth938 domain containing)
- ALG8 (ALG8 alpha-1,3-glucosyltransferase)
- RPP38 (ribonuclease P/MRP subunit p38)
- NARS2 (asparaginyl-tRNA synthetase 2, mitochondrial)
- PKN1 (protein kinase N1)
- CLNS1A (chloride nucleotide-sensitive channel 1A)
- EPHB2 (EPH receptor B2)
- THAP12 (THAP domain containing 12)
- EIF1AY (eukaryotic translation initiation factor 1A Y-linked)
- KDM5D (lysine demethylase 5D)
- RSF1 (remodeling and spacing factor 1)
- TCFL5 (transcription factor like 5)
- GAB2 (GRB2 associated binding protein 2)

Decreased expression (11):
- DIPK1A (divergent protein kinase domain 1A)
- SLC35F2 (solute carrier family 35 member F2)
- FASTKD5 (FASTK mitochondrial RNA regulator 5)
- ZDHHC6 (zDHHC palmitoyltransferase 6)
- DYNLT3 (dynein light chain Tctex-type 3)
- TIMP1 (TIMP metallopeptidase inhibitor 1)
- NUSAP1 (nucleolar and spindle associated protein 1)
- MSN (moesin)
- CALM2 (calmodulin 2)
- MTERF3 (mitochondrial transcription termination factor 3)
- GNAS (GNAS complex locus)
